K562 CEP-33779 10UM 24H
Homo sapiens, Enrichr library Sciplex Drug Perturbation Signatures 2025

Set type: genes differentially expressed after treatment with a drug or compound
Resource: https://jaspar.elixir.no/

Up-regulated or higher (499):
TPM4, SIL1, SMURF1, RABL6, ARHGAP24, ANTXR2, RPS9, FYB1, RHOBTB3, ABHD2, PAFAH1B2, RPL15, MYO9A, SPOP, SEPTIN9, PIK3CA, NRBP1, TMBIM6, ANP32A, ADAMTS3, EZR, PCM1, LCMT1, TEX15, ANK3,
TFRC, BABAM2, SYNJ2, COX8A, PRIM1, SS18L1, HSPBP1, CD84, GFOD1, IGF2R, CBX5, CDK5RAP2, DPY19L3, LTBP1, FARSB, CUL1, ATF6, PDS5B, MOB1B, ESYT2, ZFPM2, DDX60L, PTK2B, UBAP1, NPEPPS,
RPL39, TMEM267, RPL10A, F2RL3, EPC1, CREB1, LMAN1, ARID4B, DCLRE1C, ENO1, RIPK1, TOP2B, PMEPA1, TNFAIP8, NCOA1, NCOA6, MOGAT1, PSMB7, TMEM39A, CTTN, GALK2, RPL37A, NUP62, DCAF10, ULK1,
HYOU1, XPO4, JUP, SPPL2A, IRF2BP2, MFSD11, KIAA0319L, PHGDH, ISYNA1, KRT19, ASXL1, CKB, MTRES1, UBTF, DDIT4, CREB3L2, CCDC6, MYL12A, ATG7, FBXL20, VCP, ARPC4-TTLL3, ZNF490, SPG7, ATOSA,
MED13, BIN3, DHX29, MZT2B, POLA1, TCF12, PLXNA3, GAB2, DCTN2, DSCAM, RACK1, VPS26A, SDC3, RPLP0, SQSTM1, RAB6A, RCC2, N4BP2L2, SCAF11, MICU1, SMAD2, UBXN2A, RLF, EMP3, PPP4R3B,
TAF15, ACSL3, SAMD1, KDM5B, DOCK11, ARID3A, NEK7, BTBD9, ANKS1A, TNRC6B, SRSF11, YY1AP1, MARCHF6, BICRAL, ORAI2, GAPDH, MSH6, POTEF, USP8, SCAND3, NOA1, RPL14, ZC3HAV1, USP54, CAND1,
ARL8B, PRPF8, UBXN4, CEP152, KMT2D, FOXO3, PLIN3, KMT2E, GCLM, MAGI3, PIBF1, SSR2, SEMA3C, RAPGEF5, ZNF518A, PARD3, SNX8, COPE, MACF1, CADM2, TAF12, MYO1D, FNDC3A, ATP2A3, KRT8,
MTA3, CALN1, XPO1, SLCO2B1, FBXO11, KANSL1L, TARS3, MYO3B, CEP350, SUGP1, FAM193A, ABCC1, PACSIN2, CHIC2, CNNM2, NEK9, RIOK3, BRIP1, HNRNPA1, NMT2, IL16, SLC7A11, LONP1, RPS8, P2RX1,
PPP2R2D, PKN2, CLTC, TMEM123, HLA-E, GRAP2, PIAS2, MKI67, MFSD12, RPS29, GPC5, ALDOC, ITGB5, DNAJC16, GFPT1, RICTOR, RPS25, KEL, ZZZ3, DNAH14, QPRT, TLK1, TENT4A, RNF19A, PHF3,
PPM1E, WASHC4, MASTL, F8, DOK7, AVL9, PBX3, SUCO, ILRUN, MTDH, TONSL, FARS2, MECP2, KIF5B, DGCR8, SND1, MAP2K5, ST8SIA6, UBE2M, NIPAL3, SMG6, SLC27A2, LARP4B, PRRC2C, DNAAF9,
SMAD6, GRIN2D, RAB18, LAPTM5, DIAPH3, FAM222B, SETD2, ABCF2, FAM13A, CSDE1, SKIC3, UBR4, TP53BP1, ATP5MC3, PTBP1, UBR5, TRIM25, ZNF277, KAT6B, UBXN7, ZC3HC1, SMARCC1, CAVIN1, ECHDC1, STAT5A,
ATP2B4, ATE1, IQGAP2, MLXIP, ACSS2, IARS1, MLLT10, CCDC14, MTHFD2, ACO2, FAT1, RPL35A, MBD5, CSPP1, OGFR, N4BP2, ERI3, CLCN3, ASH1L, IQCK, STX3, PCNT, SLCO1A2, IGFBP4, LRRC41,
PCSK6, SIK2, MCM7, BRD10, ZNF846, ARHGAP21, DMD, TBC1D5, UBE2D3, PRKN, HM13, XPOT, RPS12, DCAF6, COL4A5, ATXN7L1, ZNF638, PRKCA, BCAS3, TRA2A, RPS5, TUBB, GSE1, RPS18, PLEC,
RPS17, RPS2, NCALD, RPLP1, SP3, RARS2, PPP1R12B, STRBP, SON, GIPR, VAMP8, TCEANC2, DCBLD2, PRSS21, NEMP1, GOLGB1, TPM3, MTHFR, FGD6, CANX, RALA, RNF38, AARS1, MEF2A, EXOC6,
PNKD, RORA, DHX9, FTH1, UTRN, ARHGEF6, SYCP2L, GSTO1, CHD1L, LTBP4, PDE3B, IGF2BP1, AKAP9, SPATS2, ZFAND6, RPL23, SIK3, GEN1, VKORC1L1, ATP2C1, ACTL6A, GPANK1, ELP4, KDM6A, CNTNAP2,
ZBTB20, EXOC4, TAOK3, NOL4L, B4GALT5, THEM4, TOP1MT, NCOA7, TMEM164, HIVEP1, RAB27A, TRIM28, FAM174B, MED14, USP39, VIM, DAG1, RPL37, ZNF274, IARS2, SEC62, DYRK1A, MRPS14, CAPZA1, FNBP4,
TADA2A, ZNF346, ZNF395, TMEM41A, NAT10, VPS54, AP2S1, TFPI, SFTPA2, RAPGEF1, STEAP1B, CBFB, RPS10, TMEM161B, ZSWIM8, FAM168A, ASH2L, NSD1, MAP2K1, FOXP1, RPS27, HNRNPU, TENT4B, USP32, AKR1B10,
OAZ1, ABCC4, PCMT1, ABL1, EGLN1, UBE4A, MLEC, NDUFV3, BAZ1B, TMEM192, ANLN, FAM120B, NAP1L4, TRIM56, FLNA, RASAL2, AREL1, RPS3, VWDE, XRN2, ANKRD13C, PABPC1, SACK1H, POLR2E, YARS1,
ZBTB38, LRPPRC, CALU, SNX29, STX12, BNIP3L, MUSK, ZSWIM6, CALR, RPS16, HIF1A, TTC7B, SASH1, LOC112694756, UNC13D, WWC2, PPP1R16B, TMCO1, ZNF106, MMAB, H3-3B, PPP1R9B, SRP54, BPTF, SESN2,
BRCA2, U2SURP, XRN1, MTCL2, CDK19, UBR3, LYRM7, STXBP5, CUL9, PDPR, CD55, BACH2, PLD3, FOXJ3, TRPS1, IMMT, EHBP1, SLC25A12, RPS20, ATG9A, PKM, PPFIA1, DCAF7, RUNX1

Down-regulated or lower (498):
AAK1 ABCA7 ABCB9 ABCC5 ACACA ACIN1 ACTN4 ACTR3 ADAR ADARB1 ADGRB3 ADGRV1 ADIPOR2 ADNP AFDN AFF1 AGAP1 AGFG1 AGO1 AGPAT3 AHCYL2 AHNAK AK1 AKAP8L AKR1A1
ANK1 ANKFY1 ANKRD11 ANKRD17 AP2A1 ARF1 ARHGAP15 ARID2 ARID3B ARL15 ASPH ASPM ATAD2B ATF7IP ATP2B1 ATP5F1C ATP6V0E1 AUH AZIN1 B2M BAIAP2L1 BCL2L1 BCL2L12 BCLAF1 BFAR
BIRC6 BMP2K BMPR1A BRWD1 BTBD7 BUB1 BUD23 BZW2 C2CD2 CAB39 CAPZA2 CBL CCAR1 CCNI CCNY CCSER2 CCT4 CDC123 CDC42SE2 CDC45 CDK5RAP1 CDKAL1 CDYL CENPF CEP290
CEP295 CERS6 CHD7 CHD9 COMMD1 CPEB4 CR1L CRADD CREBBP CRKL CRLF3 CRPPA CSNK2A2 CSTPP1 CTBP2 CTCF CUL2 CUL4A CUX1 DCAF1 DCHS2 DCTN4 DDX10 DDX56 DENND1A
DHX15 DHX36 DIAPH1 DIP2B DNAJC2 DNAJC21 DNM2 DOCK9 DRC8 DTD1 DYNC1H1 EEF1D EIF2AK1 EIF2AK2 EIF4A1 EIF4G1 EIF4G3 ELAPOR2 ELOC ELOVL6 ELP6 EPC2 EPS15L1 ERBIN ESCO1
ETNK1 EVI5 FAF1 FAM120A FAM78A FANCD2 FBXL18 FBXO46 FBXW8 FDPS FGF13 FHIT FHL2 FLAD1 FLNB FOXN2 FUBP3 G3BP1 GABRG3 GALNT15 GAN GART GATAD2A GATAD2B GBE1
GCLC GDNF GIPC1 GLB1 GLCCI1 GMPR GNAQ GNB1 GNGT1 GOSR1 GPBP1 GPCPD1 GSPT1 GTF2I GTF2IRD1 HACD3 HAT1 HBA1 HBA2 HBE1 HBG2 HECTD4 HIP1 HLCS HNRNPC
HNRNPM HNRNPR HOOK3 HP1BP3 HS2ST1 HSP90AA1 HSP90AB1 HSP90B1 HSPA5 HSPD1 HYCC2 IFT88 IGF2BP2 IGF2BP3 IL6ST IMMP2L INSIG1 IPO7 IPO9 IQCB1 IQGAP1 ITFG1 JMJD1C KANSL1 KCMF1
KCNQ5 KDELR1 KDM3B KDM7A KHDRBS1 KIAA1328 KIF14 KIF1B KLHDC10 KLHL18 KLHL23 KLHL5 LAPTM4B LARP1 LATS1 LBR LEPROT LIMS1 LIN52 LMAN2L LRIF1 LRP12 LRRC8B LSM14A MACC1
MACO1 MACROH2A1 MAML2 MAN1A1 MAP1B MAP3K20 MAP4K4 MAPK1 MAPK14 MAPK8 MAPKAP1 MAPKAPK2 MAPRE2 MAST2 MAST4 MAZ MBNL1 MBOAT2 MDH2 MED12 MED15 MEIOB MEIS2 METTL8 MIB1
MINK1 MKNK2 MRTFB MSI2 MTCH2 MTHFD1L MTR MTREX MVD MYH9 MYO19 NAA50 NAP1L1 NCAPG2 NCOA2 NCOA3 NEBL NEDD4L NETO2 NFAT5 NFATC3 NFE2L2 NGLY1 NLK NPLOC4
NR2F2 NR6A1 NRDC NSD2 NSMAF NUFIP2 NUMB NUP210 NUP214 NUP98 ODF2 OGDH OLA1 OPA3 ORC3 OSBPL6 OSBPL8 OSBPL9 P4HA1 PAFAH1B1 PANK3 PARPBP PCSK7 PDCD10 PDE8A
PDS5A PDSS1 PFKFB4 PHACTR4 PHF20 PHTF1 PI4KA PICALM PIEZO1 PIGU PJA2 POLK POLR1A POLR2B POM121C PPA1 PPIL2 PPIP5K2 PPP3CB PPP4R1 PPP4R2 PRAME PRKAR2A PRKCB PRKCSH
PRKDC PRKRA PRPF38B PRPSAP2 PRRC2B PSMA1 PSMB2 PSMD1 PSMD12 PSMD14 PSME4 PSTPIP2 PTBP2 PUM3 PUS7 R3HDM1 RAB11FIP1 RAB3GAP2 RAB7A RABEP1 RABGAP1L RACGAP1 RAD18 RAD54L2 RARS1
RBM19 RBM33 RC3H2 RCC1 RCOR1 RERE REV1 RHAG RHCE RHOA RHOH RINT1 RIPOR3 RNASEH1 RNF130 RNF145 RNGTT RO60 RPL5 RPL7A RPLP2 RPSA RRBP1 RREB1 RRP1B
RTN3 RTN4 SAFB2 SATB2 SCAF8 SCARB1 SCFD2 SCG3 SCN9A SCYL2 SDHAF3 SDHB SEC24A SEH1L SERBP1 SETD5 SF3B1 SFPQ SGMS1 SINHCAF SIPA1L3 SIRAL2 SLAIN2 SLC20A2 SLC25A16
SLC25A21 SLC2A3 SLC44A2 SLC5A3 SLC6A6 SMCHD1 SMYD3 SNRK SNX5 SORBS1 SOX6 SPRED1 SPRED2 SREK1 SRMS SRP72 SRPK1 SRRM2 SSBP2 SSR1 STAMBP STAT5B STK24 STK26 STK4
STON2 STRIP2 SYNGAP1 SZRD1 TAB2 TAF2 TAF3 TBL1XR1 TCP1 TENT2 TERF2 TMC6 TMEM131 TMEM209 TMPO TNIK TNKS TNPO2 TNPO3 TOP1 TOP3A TPR TRAK1 TRAP1 TRAPPC10
TRIM24 TRIM27 TRIM33 TRIM4 TRPM7 TSC22D2 TTC21B TUG1 UBA2 UBAC2 UBE2D2 UBE2E1 UBE2L3 UBE2V2 UBE3C UBE4B UBN1 UBR1 UGGT2 UPF1 USP15 USP25 USP34 VAPA VARS1
VPS13C VRK1 WAPL WDR33 WDR59 WNK1 WRN XPO5 YARS2 YES1 YTHDC1 ZC3H13 ZDHHC14 ZEB2 ZFAND3 ZFR ZFYVE28 ZHX3 ZMYM1 ZNF121 ZNF124 ZNF217 ZNF280B
